Gene list: Markers Of Globose Nucleus In Cerebellar Nucleus PMID22996553
Species: Homo sapiens
Database: Enrichr library HDSigDB Human 2021
Study: PMID:22996553
Set type: gene signatures collected for Huntington's disease research
Resource: https://www.hdinhd.org/

Genes (13):
- C1QTNF9 (C1q and TNF related 9)
- EN1 (engrailed homeobox 1)
- CD8B (CD8 subunit beta)
- SLC6A2 (solute carrier family 6 member 2)
- CDH3 (cadherin 3)
- NOBOX (NOBOX oogenesis homeobox)
- EPS8L1 (EPS8 signaling adaptor L1)
- CD8B2 (CD8B family member 2)
- CNGA3 (cyclic nucleotide gated channel subunit alpha 3)
- RASL12 (RAS like family 12)
- C1QTNF9B (C1q and TNF related 9B)
- NPVF (neuropeptide VF precursor)
- EFEMP1 (EGF-like fibulin extracellular matrix protein 1)
